Organism: Homo sapiens
Source: Harmonizome dataset DeepCoverMOA Drug Mechanisms of Action
Set type: drug perturbation
Association: gene-small molecule associations by differential expression of gene following small molecule perturbation
Measurement: protein expression by mass spectrometry

High expression (100):
ABHD2, PLIN2, DIPK1B, FBXO10, MYNN, ABHD5, BPTF, UBXN8, MOSPD3, SP140, NIBAN1, TMEM120A, TMC4, HMGCR, VGF, TMEM128, COL7A1, FDFT1, IFT70A, KPTN, MOCS2, XRCC5, SEMA3A, TMEM231, ARL4C,
PLEKHB1, PSMC1, TMBIM6, COL14A1, PCK2, DNAH5, PRELID3B, SERPINE1, UQCRQ, RBL2, FBXO31, UPP1, CR2, ENOX2, PNPLA2, PDE3B, CLGN, MT1L, NUDT14, HSP90AA4P, GTPBP2, ZNF594, WWOX, GGT7, KCTD12,
GRAMD4, SLFN5, FBXL20, LYST, NDST1, GGT2P, ADARB1, H6PD, FHIT, ABHD3, TRMT2B, COQ6, HOXB9, ABCC3, DDX46, MAP3K20, LDHD, PDCD4, NRP1, MARCHF7, TMC6, DHRSX, NAV3, PLD6, ZNF76,
DES, DXO, PES1, WDR90, ADCK5, SESN1, ULBP1, NAIF1, CES2, MARCHF6, ABLIM2, TNFAIP1, APOBEC3G, FN1, NEIL1, CEP44, R3HDM4, COQ5, LAMC2, IGFBP5, ALDH3B1, FOSL1, CEBPA, BTBD8, CFAP36

Low expression (100):
PER2 SYBU HLA-E TIMM10 RNF145 TET3 CPEB2 COQ10B TSPAN5 SLC1A3 SLC6A6 ZC3HAV1 AFG1L VWA1 PRF1 TRAK2 TACSTD2 SGSH INPP5E GRAMD1A PIP HYLS1 KDELR3 DNAH6 PHETA1
MCOLN3 COMMD9 ZFAT IQCE SLC4A11 IL17RB HSPA1L SEC14L1 PRRX2 KLHL18 PTGES ARHGEF4 JPT1 SLC29A2 FADS1 ZNF700 KMT2B LRFN3 EGR1 BLZF1 PPP1R14B FGFBP1 PLAAT3 MCOLN1 SMO
TSR2 PSRC1 SCD PCSK9 FITM2 RCAN1 FZD1 SEMA4B ALPK1 H3C1 FGFR2 ETV6 SLC6A8 SERAC1 STK40 TOMM5 TSPAN14 SLC38A12 CLTA TMEM259 TMEM161B AMOT ATG101 MNX1 ZBTB45
CYP1A1 BUB1 PCLAF TMEM67 LTN1 PLSCR1 RALGAPA2 PTMA RAB28 ALG13 NARF GSTM4 COMMD5 CHCHD4 CCNB1 GALNT14 CLCN2 MICA SLC71A2 MICB GPAM FOXC1 OSTM1 PKMYT1 GABARAPL2

Gene set: NP118809
Link: https://pubchem.ncbi.nlm.nih.gov/compound/4988454
